CPC014 MCF7 6H-hy-11001-10.0
Homo sapiens, Enrichr library LINCS L1000 Chem Pert

Set type: genes differentially expressed after treatment with a drug or compound
Resource: https://clue.io/

Up-regulated or higher (112):
- ABCC3 (ATP binding cassette subfamily C member 3)
- ABCF2 (ATP binding cassette subfamily F member 2)
- ACOX1 (acyl-CoA oxidase 1)
- ADCYAP1 (adenylate cyclase activating polypeptide 1)
- AHCY (adenosylhomocysteinase)
- AHCYL2 (adenosylhomocysteinase like 2)
- ALDH3A2 (aldehyde dehydrogenase 3 family member A2)
- AMDHD2 (amidohydrolase domain containing 2)
- ANKRD34C (ankyrin repeat domain 34C)
- APOA1 (apolipoprotein A1)
- APOBEC3A (apolipoprotein B mRNA editing enzyme catalytic subunit 3A)
- APOBEC3B (apolipoprotein B mRNA editing enzyme catalytic subunit 3B)
- ARHGAP19 (Rho GTPase activating protein 19)
- ARHGAP22 (Rho GTPase activating protein 22)
- ARL4C (ARF like GTPase 4C)
- ASAP3 (ArfGAP with SH3 domain, ankyrin repeat and PH domain 3)
- ASCC1 (activating signal cointegrator 1 complex subunit 1)
- ATP6V0A1 (ATPase H+ transporting V0 subunit a1)
- ATXN10 (ataxin 10)
- BCKDHB (branched chain keto acid dehydrogenase E1 subunit beta)
- C2orf68 (chromosome 2 open reading frame 68)
- C2orf72 (chromosome 2 open reading frame 72)
- CACTIN (cactin, spliceosome C complex subunit)
- CAMK2B (calcium/calmodulin dependent protein kinase II beta)
- CCL17 (C-C motif chemokine ligand 17)
- CCL18 (C-C motif chemokine ligand 18)
- CD55 (CD55 molecule (Cromer blood group))
- CFH (complement factor H)
- CLOCK (clock circadian regulator)
- CLU (clusterin)
- CMTM6 (CKLF like MARVEL transmembrane domain containing 6)
- COLGALT2 (collagen beta(1-O)galactosyltransferase 2)
- COPZ1 (coat protein complex I subunit zeta 1)
- CRAT (carnitine O-acetyltransferase)
- CRYGB (crystallin gamma B)
- CYP1A2 (cytochrome P450 family 1 subfamily A member 2)
- DCAF11 (DDB1 and CUL4 associated factor 11)
- DDB2 (damage specific DNA binding protein 2)
- DDX28 (DEAD-box helicase 28)
- DGCR6L (DiGeorge syndrome critical region gene 6 like)
- DICER1 (dicer 1, ribonuclease III)
- DOCK9 (dedicator of cytokinesis 9)
- DPT (dermatopontin)
- DTX2 (deltex E3 ubiquitin ligase 2)
- ENSA (endosulfine alpha)
- ERG (ETS transcription factor ERG)
- F3 (coagulation factor III, tissue factor)
- GATD3 (glutamine amidotransferase class 1 domain containing 3)
- HBB (hemoglobin subunit beta)
- HNRNPA3 (heterogeneous nuclear ribonucleoprotein A3)
- HSPG2 (heparan sulfate proteoglycan 2)
- HUS1 (HUS1 checkpoint clamp component)
- IDH2 (isocitrate dehydrogenase (NADP(+)) 2)
- IDH3B (isocitrate dehydrogenase (NAD(+)) 3 non-catalytic subunit beta)
- IER3IP1 (immediate early response 3 interacting protein 1)
- IFNA10 (interferon alpha 10)
- IFNW1 (interferon omega 1)
- IFT122 (intraflagellar transport 122)
- IFT81 (intraflagellar transport 81)
- IGF2R (insulin like growth factor 2 receptor)
- IGFALS (insulin like growth factor binding protein acid labile subunit)
- IGKC (immunoglobulin kappa constant)
- IL22RA1 (interleukin 22 receptor subunit alpha 1)
- IL27RA (interleukin 27 receptor subunit alpha)
- INPP5K (inositol polyphosphate-5-phosphatase K)
- ITCH (itchy E3 ubiquitin protein ligase)
- ITGB4 (integrin subunit beta 4)
- ITIH4 (inter-alpha-trypsin inhibitor heavy chain 4)
- JUN (Jun proto-oncogene, AP-1 transcription factor subunit)
- KCNA2 (potassium voltage-gated channel subfamily A member 2)
- KCNA3 (potassium voltage-gated channel subfamily A member 3)
- KCNQ2 (potassium voltage-gated channel subfamily Q member 2)
- KDM4A (lysine demethylase 4A)
- KIF22 (kinesin family member 22)
- KRT5 (keratin 5)
- LILRA6 (leukocyte immunoglobulin like receptor A6)
- LLPH (LLP homolog, long-term synaptic facilitation factor)
- LOC145678
- LOX (lysyl oxidase)
- MAB21L1 (mab-21 like 1)
- MAPRE3 (microtubule associated protein RP/EB family member 3)
- MIA2 (MIA SH3 domain ER export factor 2)
- MTCL1 (microtubule crosslinking factor 1)
- NOX4 (NADPH oxidase 4)
- NPHP1 (nephrocystin 1)
- NR2F6 (nuclear receptor subfamily 2 group F member 6)
- NR3C1 (nuclear receptor subfamily 3 group C member 1)
- NRF1 (nuclear respiratory factor 1)
- NRXN2 (neurexin 2)
- NTRK2 (neurotrophic receptor tyrosine kinase 2)
- P2RY2 (purinergic receptor P2Y2)
- PRPH (peripherin)
- PTPRC (protein tyrosine phosphatase receptor type C)
- RENBP (renin binding protein)
- RGS9 (regulator of G protein signaling 9)
- RTN3 (reticulon 3)
- SEC63 (SEC63 protein translocation regulator)
- SNRPD3 (small nuclear ribonucleoprotein D3 polypeptide)
- STUM (stum, mechanosensory transduction mediator homolog)
- TAF1D (TATA-box binding protein associated factor, RNA polymerase I subunit D)
- TANK (TRAF family member associated NFKB activator)
- TGFB2 (transforming growth factor beta 2)
- TM4SF1 (transmembrane 4 L six family member 1)
- TM9SF1 (transmembrane 9 superfamily member 1)
- TNFAIP8 (TNF alpha induced protein 8)
- TP53AIP1 (tumor protein p53 regulated apoptosis inducing protein 1)
- TSSK2 (testis specific serine kinase 2)
- ULK2 (unc-51 like autophagy activating kinase 2)
- ZBTB24 (zinc finger and BTB domain containing 24)
- ZWILCH (zwilch kinetochore protein)
- ZWINT (ZW10 interacting kinetochore protein)
- ZXDC (ZXD family zinc finger C)

Down-regulated or lower (166):
C3, RFX1, PLS3, GPX7, GPR31, CBR3, CAPRIN1, SLC22A1, ARG2, SLC25A14, ZSCAN12, RECK, NUSAP1, ARIH2, NNT, HESX1, OSGIN1, RPN1, GPR161, KLHL21, KXD1, ART1, PSMD2, GALNT2, CRYZ,
METRN, PHGDH, ARL1, JMJD6, NUP93, CASP3, HIF1AN, ACHE, CREBBP, ZNF586, ZNF839, SESN1, TSR3, CCNT2, SLC30A10, GGTLC2, GJB1, ELMO1, ATP2C1, DEGS1, BACH1, OXA1L, ZNF84, CPSF1, ZP2,
ELF5, EED, IPO13, CD7, MAP3K4, CTSD, PLXNA1, ASB1, CA12, NOSIP, ADCY10, APAF1, SIKE1, ARHGAP28, ACAT1, ZRSR2, HOXD10, A1CF, EPO, AUH, FKBP4, CD3G, GNPDA1, CACNA1I, CNDP2,
BABAM2, GIMAP5, FTCD, ASMT, COL4A6, GUCA2B, MNAT1, ATP8B4, ANGPTL2, ANXA5, SPAG7, CDH1, ZNF93, DMAC2L, ZC2HC1C, PSME2, DNM3, CYLD, CEBPB, AKAP13, ZSCAN16, CD47, IQGAP1, CYP27B1, SORBS3,
IARS2, NUS1P3, HROB, CIAO3, KPNA6, MAP3K12, PLSCR4, DCLK2, GNA12, DAXX, TMCO1, KLF9, EGFL6, BSPRY, SCP2, JADE2, HTATSF1, ZPBP, DAP, STAT5B, SLC19A4P, PLP1, ANKRD36BP2, CD86, HSPH1,
HAMP, LPGAT1, ATP2A3, PLAAT1, CHIC2, CYP7B1, OXCT1, CAPNS1, FBRS, COPZ2, RFC2, KHDC4, EIF4E2, FERMT2, POLR1HASP, MAP2K5, ZNRF4, KIF14, CCHCR1, SLC29A1, PCM1, TMEM97, SRGN, ICAM3, COL5A1,
BLOC1S1, USP14, H2AC8, TASOR2, AQP4, HAND2, ZZEF1, ZNHIT1, CNIH1, BCAT2, PLOD2, AOC4P, NRG1, ZYX, SGCB, COPB2
